PRKCQ knockdown 96h HA1E
Homo sapiens, Enrichr library L1000 Kinase and GPCR Perturbations

Set type: genes differentially expressed after knockdown, knockout, mutation or overexpression of the named gene
Resource: https://clue.io/

Up-regulated or higher (300):
AAMP, ACAP1, ADAM12, ADCK2, ADCY6, AKAP13, ALDH3B2, ALKBH4, ALLC, ANGPTL7, ANXA2P1, AP1AR, AP4E1, APBB2, APOL3, ARHGEF38, ARMCX4, ATF6, ATXN3L, ATXN7L1, AVP, AVPR1A, B9D1, BNIP2, BPNT2,
BTC, C19orf73, C1orf54, C8G, CACNA1F, CAND1, CASP3, CBX4, CCDC82, CCHCR1, CCL20, CCL22, CCRL2, CDH12, CDK5R1, CDON, CEBPZ, CHAT, CIC, CLDN14, CNDP2, COL6A2, CPEB3, CROCC, CRYBA4,
CRYGB, CTAGE11P, CXCR3, CYP4F11, CYSLTR1, CYSLTR2, DCHS1, DCHS2, DDX49, DDX51, DISC1, DLGAP1, DNAAF1, DNAI1, DNAJC4, DNPEP, DOK2, DOP1A, DRD3, DYRK1B, E2F3, ECT2, EHD4, EIF2AK3, EIF4G1,
ENO2, ETV2, ETV7, EXO5, FAHD2A, FARS2, FARSA, FASTKD2, FBXL5, FBXL8, FBXW10B, FCGR1A, FCGR3B, FDX1, FEZF2, FKBPL, FN3KRP, FNDC8, FOXC2, FRMD1, GADD45GIP1, GARNL3, GAST, GH1, GPALPP1,
GPATCH3, GPR135, GPR137, GRK4, GTF2A1, HCN4, HECA, HECTD4, HERC1, HERC3, HMGN4, HSD17B8, HSPA9, IER3IP1, IFIT5, IFNA6, IFNB1, IL10, IL26, IL5RA, ILF3, INTS14, KCNB2, KCNIP2, KEAP1,
KIRREL1, KLHL21, KPLCE, KRT3, KRTAP1-3, KRTAP5-9, KSR1, LAG3, LARP7, LCMT2, LIMD2, LOC100093698, LOC100130354, LOC100131298, LTB4R, LTF, LYZL6, MACROD1, MAGEB4, MALT1, MAP3K11, MAP4K1, MAU2, MBL1P, MCPH1,
MED25, METTL1, MGC2889, MIA3, MKRN3, MLNR, MRPS18C, MSH4, MUC7, MYO7A, MYO7B, N4BP1, NAPG, NASP, NBR2, NCAPH, NDUFAF7, NDUFB7, NDUFS8, NENF, NOL7, NOX3, NPAP1, NPBWR2, NPVF,
NR2F6, OBI1, ONECUT1, OR10H3, OR2C1, OR2F2, OXCT2, PCDHB8, PDE6G, PES1, PHF14, PIP5K1A, PITPNM3, PLAAT2, PLCB1, PMFBP1, PMS2P4, POLD3, POU2F3, PPAN, PPIA, PPIAL4A, PPP1R13L, PRDX3, PRPF38B,
PRPS1L1, PRPSAP1, PSD4, PTTG2, PYGO1, RAB4A, RAD21L1, RAPGEF4, RBMX2, REG3A, RENBP, RFC1, RHEB, RIPPLY3, RNF126P1, RNPEPL1, RPS12, RPS3A, RPS7, RSRP1, RXFP3, RXRB, SAA3P, SAMD9, SAP30L,
SCGB1D1, SCN9A, SEMA6C, SESN1, SFI1, SGK2, SIRT3, SIRT7, SLC16A10, SLC25A42, SLC2A4, SLC7A10, SLC7A4, SMAD4, SMAD5-AS1, SMARCD1, SMG5, SOCS7, SOX15, SP100, SP140, SPTBN5, SPTSSA, SRR, SSTR5,
ST3GAL6, SULT1B1, TBX19, TFIP11, TGFB1, THRAP3, THRB, TK2, TLE6, TMA16, TMEM39B, TRIM26, TRIP11, TRMT11, TRMT13, TRPM1, TSNAXIP1, TULP2, TYW2, UBA52, UCP1, UNC50, USP34, UTP18, VENTXP1,
VPS26C, VPS50, WDR74, ZBP1, ZBTB22, ZBTB44, ZBTB7B, ZCCHC14, ZNF154, ZNF174, ZNF200, ZNF236, ZNF239, ZNF267, ZNF276, ZNF287, ZNF324B, ZNF35, ZNF407, ZNF467, ZNF492, ZNF695, ZNF771, ZNF780B, ZNRD2

Down-regulated or lower (300):
ABCC2, ACTR10, ADAM17, ADAM19, ADAM2, ADCYAP1R1, ADGRE3, ADGRF1, AGTPBP1, AHCYL1, AKAP10, AKAP3, AKAP4, ALG12, ALPI, AMPD3, ANKRD34C, ANKRD55, ANKRD7, ANKS1B, AOC2, AP4S1, ARB2A, ARHGEF9, ATOSB,
ATP6AP2, ATP6V0A1, ATXN2, BCAN, BCAT2, BIN3-IT1, BMP1, BTBD7, CABP5, CACNA1S, CALM1, CAMK2G, CAPN5, CASP6, CCDC144A, CCDC186, CCND3, CD24, CDK2AP1, CEMIP2, CER1, CHPT1, CHRNA2, CHRNA3, CHRNE,
CLSTN1, CNGB3, COL18A1, COLEC10, CRY2, CRYBB2P1, CSNK1G1, CTAGE1, CTIF, CTNND2, CTSD, CYLC1, CYP2U1, DAAM2, DCAF6, DCAKD, DDHD2, DDX4, DEXI, DHTKD1, DKK3, DLG1, DLGAP4, DMC1, DNAJB12,
DNAJC6, DOC2B, DOCK5, DUSP13B, EDA2R, EDN1, ENTPD2, EPB41L2, EPHB3, EXOSC1, FABP2, FAF2, FAIM2, FAM168B, FAM186A, FASTKD4, FAT1, FCN2, FGF13, FGF21, FOSL1, FRAS1, FRYL, FXN, FXR1,
GATAD1, GATD3, GDNF, GGTLC1, GM2A, GNAS, GNAT3, GP6, GPR107, GRM6, GRTP1, GSN-AS1, GSTCD, GUCA1B, GUCY2C, GYG1, HBEGF, HBS1L, HCFC1R1, HCRTR2, HDGFL3, HIP1, HMGB3P1, HNRNPM, HOXC13,
HPCAL1, HPGD, HRH4, HSF2BP, HTR1E, HUNK, ICAM1, IFRD1, IL2RA, IRGC, IRS2, ITFG1, JAK3, JPT2, KCNC3, KIF23, KIR2DL2, LBH, LCAT, LEPR, LILRA1, LIMS2, LINC00312, LINC01963, LOC100506935,
LOC100507009, LOC282997, LOC440792, LRFN4, LRP12, LRRC14, LY6G6E, MAP7, METTL8, MFSD11, MGLL, MINPP1, MISP, MITF, MKKS, MRM2, MRPS11, MS4A5, MSX2, MYLK3, MYO1A, NABP1, NACA2, NACC2, NAIP,
NBR1, NEFL, NR1H2, NR2F1, NSUN7, NTF3, NUDCD3, NUP188, OLFML2A, OR1A1, P4HA1, PADI4, PAX7, PDCD6, PDK2, PGAP2, PHACTR2, PHF24, PIK3CB, PIP5K1B, PIR, PLCB2, POFUT2, PPFIBP2, PPP2CB,
PPP2R5C, PRKN, PRMT8, PSG1, PSG11, PSMC6, PSMD2, PSME4, PUS1, PYGB, PZP, R3HCC1L, RAB3B, RAB3GAP2, RABIF, RAN, RASL11B, RCAN3, RECQL5, RFTN1, RNF43, RNF5, RPL23AP53, RPL35A, RPLP2,
RREB1, RUNX2, SCN1B, SCTR, SENP7, SERPINB10, SETD4, SGCA, SH3BP2, SHANK2, SIRT1, SLC43A1, SLC44A1, SLC67A1-AS, SMOX, SNAI1, SNX10, SORBS1, SOS2, SPACA1, SPINT2, SPN, SPTA1, SPTAN1, SRD5A1,
SRSF4, STAM2, STUB1, STXBP6, SUPT4H1, SV2B, SYNE3, SYNJ2BP, TAAR5, TAOK1, TCF25, TCP10L3, TCP11L1, TERF2, TFE3, TGFBRAP1, TH, TKT, TM2D1, TMPRSS2, TNFSF12, TNXB, TP53AIP1, TRO, TSBP1,
TSN, TTBK2, TTC22, TUBA1A, UBE2A, UBE3B, UBQLN3, ULK4, URGCP, USP49, VCL, VEZT, VPS13B, WDR18, WRNIP1, YBX3, YIPF1, YWHAQ, ZBTB18, ZDHHC17, ZFAND5, ZMYM5, ZNF132, ZNF358, ZSWIM8
